CPC019 HEPG2 6H-BRD-K33116223-10.0
Homo sapiens, Enrichr library LINCS L1000 Chem Pert

Set type: genes differentially expressed after treatment with a drug or compound
Resource: https://clue.io/

Up-regulated or higher (48):
NPEPL1, CACNA1I, PLXNA1, TGM2, OXA1L, KIF18B, VEGFA, PKLR, PPP1R14B, TAX1BP1, GPAA1, TAF6, ADH5, SLC3A2, PODXL, RREB1, AOAH, TALDO1, CYP2R1, BICD2, LYST, NPBWR2, REEP4, C5, SOX11,
ZNF132, PRDM16, ADAMTS8, KAT7, FGA, TANC2, SRGN, NSUN7, RPA1, PRR5, KHDRBS3, TAPBPL, PLPBP, NFKBIB, NAP1L1, SNHG20, PIK3R4, CEP104, CAD, BRD3OS, IGFALS, DDB2, TOX4

Down-regulated or lower (39):
- AAK1 (AP2 associated kinase 1)
- ABCA6 (ATP binding cassette subfamily A member 6)
- ADAM3A (ADAM metallopeptidase domain 3A (pseudogene))
- AIF1 (allograft inflammatory factor 1)
- AP1M2 (adaptor related protein complex 1 subunit mu 2)
- APBA1 (amyloid beta precursor protein binding family A member 1)
- APOE (apolipoprotein E)
- ARPC2 (actin related protein 2/3 complex subunit 2)
- ARPP19 (cAMP regulated phosphoprotein 19)
- ATF4 (activating transcription factor 4)
- C6orf62 (chromosome 6 open reading frame 62)
- CAPN10 (calpain 10)
- CCL5 (C-C motif chemokine ligand 5)
- CEBPD (CCAAT enhancer binding protein delta)
- CLSTN1 (calsyntenin 1)
- CMPK1 (cytidine/uridine monophosphate kinase 1)
- CPNE3 (copine 3)
- DHRS9 (dehydrogenase/reductase 9)
- DNTTIP2 (deoxynucleotidyltransferase terminal interacting protein 2)
- DTNB (dystrobrevin beta)
- EIF4B (eukaryotic translation initiation factor 4B)
- FAM53B (family with sequence similarity 53 member B)
- GAR1 (GAR1 ribonucleoprotein)
- HADHA (hydroxyacyl-CoA dehydrogenase trifunctional multienzyme complex subunit alpha)
- HDAC6 (histone deacetylase 6)
- HEBP1 (heme binding protein 1)
- HLTF (helicase like transcription factor)
- INTS9 (integrator complex subunit 9)
- MISP (mitotic spindle positioning)
- NMT1 (N-myristoyltransferase 1)
- NR0B1 (nuclear receptor subfamily 0 group B member 1)
- NR0B2 (nuclear receptor subfamily 0 group B member 2)
- PLXND1 (plexin D1)
- PRKAR1B (protein kinase cAMP-dependent type I regulatory subunit beta)
- SLC5A6 (solute carrier family 5 member 6)
- ZNF443 (zinc finger protein 443)
- ZNF79 (zinc finger protein 79)
- ZNHIT2 (zinc finger HIT-type containing 2)
- ZNHIT6 (zinc finger HIT-type containing 6)
